Organism: Homo sapiens
Source: Enrichr library HDSigDB Human 2021
Set type: gene signatures collected for Huntington's disease research
Resource: https://www.hdinhd.org/

Genes (563):
AAMDC, AAMP, AARSD1, ABHD11, ACADS, ACP1, ACTR10, ACYP1, AGT, AHCYL1, AKR1A1, ALAD, ALG5, ANAPC13, ANTKMT, AP2S1, APIP, APMAP, APOC1, APOC2, APOC3, APOC4, APOOL, ARFRP1, ARL3,
ARPC1A, ARPC3, ARPC5, ATOX1, ATP5F1A, ATP5F1B, ATP5F1C, ATP5F1E, ATP5F1EP2, ATP5MC1, ATP5MC3, ATP5ME, ATP5MF, ATP5MJ, ATP5PB, ATP5PO, ATP6V0E1, ATP6V1F, ATRAID, AURKAIP1, AVPI1, AZGP1, BABAM1, BAG1, BANF1,
BBIP1, BCAP31, BCAS2, BCCIP, BLOC1S1, BOLA2, BOLA2B, BOLA3, BRK1, BRMS1, BST2, C1D, C1QBP, C8G, CAPNS1, CAPNS2, CAPZB, CBR4, CCDC124, CCNH, CDHR5, CDK10, CDK5, CES2, CFDP1,
CFL1, CHCHD1, CHCHD3, CHCHD6, CHMP1A, CHMP2A, CHMP5, CHURC1, CIAO1, CIAO2A, CIAO3, CIBAR1, CLEC2D, CLK3, CLK4, CLPP, CLYBL, CMSS1, CNIH1, COA3, COA6, COA8, COMMD1, COMMD6, COPE,
COPS5, COPS6, COPS7A, COPS9, COPZ1, COQ2, COQ6, COQ9, COX16, COX17, COX4I1, COX5A, COX5B, COX6B1, COX6C, COX7A2, COX7A2P2, COX7B, COXFA4, CRIPT, CSNK2A1, CSNK2A3, CSTB, CUEDC2, CUTA,
CWC15, CYC1, CYCS, CYP2D6, CYP2D7, CZIB, DAD1, DBI, DCDC2B, DCTN3, DDRGK1, DDT, DDTL, DDX28, DEDD, DHODH, DMAC1, DNAJC15, DNAJC4, DPCD, DPY30, DRG1, DUT, DYNC1I2, DYNLRB1,
EBAG9, ECHDC2, ECSIT, EDF1, EEF1D, EIF3I, EIF3K, EIF5A, EIF5AL1, ELOF1, EMC2, EMC3, EMC4, EMG1, ERGIC3, ERH, ETFA, ETFB, EXOSC3, EXOSC5, F10, F2, FASTK, FDXR, FHIT,
FIBP, FIS1, FKBP2, FKBP8, FMC1, FMC1-LUC7L2, FNDC4, FTH1, FXYD1, GABARAP, GADD45GIP1, GCGR, GCHFR, GCSH, GET4, GFUS, GHITM, GLMP, GLOD4, GLRX5, GNAS, GNPTG, GPHRA, GPHRB, GRPEL1,
GSTK1, GSTM3, GTF2H5, HAGH, HCFC1R1, HIGD2A, HIGD2B, HINT2, HM13, HMBS, HNRNPA3, HPRT1, HSBP1, HSD17B10, HSD17B8, HTRA2, HYPK, IAH1, IDH3B, IDNK, IMMP2L, IMPA1, IRF3, ISY1, ISY1-RAB43,
KARS1, KATNA1, KDELR1, KLHDC9, KRTCAP2, LAGE3, LAMTOR2, LAMTOR4, LANCL1, LAPTM4A, LLPH, LONP1, MACROH2A1, MAGOH, MAIP1, MCEE, MCTS1, MDH1, MDH2, MEA1, MECR, MED6, METAP1D, METTL9, MGST1,
MICOS10, MICOS13, MIEF2, MIEN1, MKKS, MORN2, MRFAP1, MRFAP1L1, MRPL1, MRPL11, MRPL12, MRPL13, MRPL14, MRPL15, MRPL17, MRPL2, MRPL21, MRPL22, MRPL24, MRPL28, MRPL30, MRPL32, MRPL33, MRPL35, MRPL37,
MRPL41, MRPL42, MRPL43, MRPL45, MRPL48, MRPL49, MRPL50, MRPL51, MRPL53, MRPL55, MRPL57, MRPL58, MRPS14, MRPS15, MRPS18A, MRPS18C, MRPS21, MRPS24, MRPS25, MRPS28, MRPS34, MRPS7, MRRF, MSRA, MSRB1,
MTCH2, MTERF1, MTG1, MTHFS, MTIF3, MTRES1, MTX1, MYCBP, MYG1, NAA10, NAA38, NABP2, NAPRT, NAT8, NAT8B, NAXD, NAXE, NCAPH2, NCBP2AS2, NDUFA1, NDUFA10, NDUFA11, NDUFA12, NDUFA13, NDUFA2,
NDUFA3, NDUFA5, NDUFA7, NDUFA8, NDUFA9, NDUFAF2, NDUFB10, NDUFB3, NDUFB5, NDUFB6, NDUFB7, NDUFB8, NDUFB9, NDUFC1, NDUFC2, NDUFC2-KCTD14, NDUFS2, NDUFS4, NDUFS7, NDUFS8, NDUFV1, NDUFV2, NDUFV3, NEDD8, NFU1,
NGRN, NHP2, NLRP6, NME1, NMT1, NOL7, NOP9, NPM3, NT5DC1, NTAN1, NUDT14, NUDT6, NUDT8, OLA1, OST4, PARK7, PARL, PCBD2, PDAP1, PDRG1, PEBP1, PET100, PEX11B, PFDN1, PFDN2,
PFDN6, PGAM1, PGAM4, PGK1, PHAX, PHKG2, PHPT1, PHYH, PKIG, PMPCB, POLR1C, POLR2F, POLR2J, POLR2J2, POLR2J3, POMP, POP5, PPA2, PPIE, PPIL2, PQBP1, PRADC1, PRDX1, PRDX2, PRDX5,
PRKCSH, PROC, PRODH2, PRPF19, PRRG2, PSMA2, PSMA4, PSMA6, PSMA7, PSMB1, PSMB2, PSMB4, PSMB5, PSMB6, PSMB7, PSME2, PSME3IP1, PSMG1, PTGES3L-AARSD1, PTPMT1, PTRH2, PUF60, R3HDM4, RAB1B, RAB1C,
RAB24, RAB2A, RAMAC, RAMACL, RANBP1, RBIS, RBKS, RBM39, RCC1L, RFC2, RIDA, RNF181, RNF5, RNH1, RNPEPL1, RPL15, RPL27A, RPL29, RPL36A, RPL36AL, RPS23, RPS6, RRP1, RUNDC3A, S100A1,
S100A13, SAP18, SCRN2, SDHAF4, SDHB, SDHC, SDSL, SELENOF, SELENOK, SELENOW, SEM1, SERPINA1, SHARPIN, SIGIRR, SIL1, SIRT4, SKP1, SLC25A3, SLC25A39, SLC25A5, SLC46A1, SLIRP, SMIM26, SMPD2, SMU1,
SMYD2, SNAPC5, SNRNP25, SNRNP27, SNRPE, SPAG7, SPCS1, SPG7, SPINT2, SRA1, SRP14, SS18L2, SSBP1, SSNA1, SSR4, STARD10, STK11, STOML2, STX8, SUB1, SUCLG1, SUGT1, SURF1, SWI5, SYCE2,
TALDO1, TARBP2, TATDN1, TBCA, THYN1, TIMM13, TIMM17B, TIMM50, TIMM8B, TLE5, TM2D2, TMBIM4, TMCO1, TMEM126A, TMEM135, TMEM147, TMEM160, TMEM205, TMEM208, TMEM222, TMEM242, TOMM40, TOMM6, TOMM7, TSACC,
TSPAN31, TSR3, TTC32, TTR, TXN, TXN2, TXNL1, TXNL4B, TYMS, U2AF2, UBL5, UFC1, UQCC2, UQCR10, UQCRC1, UQCRC2, UQCRFS1, UQCRFS1P1, UQCRH, UQCRHL, UROD, USE1, UXT, VAMP8, VKORC1,
VMA21, VPS25, VPS29, VTI1B, WASHC3, WBP1, WDR4, WDR83OS, ZCCHC7, ZDHHC12, ZFPL1, ZNF692, ZNHIT1

Set: Liver RNA M22 Module (Darkgreen) PMID26900923
Study: PMID:26900923
